Organism: Homo sapiens
Source: CM4AI KOLF21J CRISPRi Gene Perturbation Atlas, Harmonizome

Up-regulated genes (211):
IL6, ATP5MGL, PIK3C2G, CABP5, MYO1A, JSRP1, SCNN1G, EZHIP, PPIL1, SOX18, PF4V1, NKX2-8, NRGN, HNF1A, SACK1A, ANKRD53, PRADC1, DIRAS2, SCN2B, CD1C, RAB44, TAS2R46, CBY2, CRX, UNC45B,
DDX24, USP39, OR56A4, SMCO3, TCOF1, ASB12, BHLHE41, LRRD1, ZBTB38, KLHL15, GCOM1, PKP1, CHRD, ACSM5, LRRIQ3, SDR16C5, SERPINE1, SERPINA10, CA9, MT1G, KLK1, ZC4H2, SLC35B4, ZNF311, NPY2R,
FABP12, AKAP14, TTC36, LAMTOR4, CENPI, SP6, LYLDT1, MVP, AANAT, PCDHB10, TRPC5OS, PIP, RNF216, LY6H, RPEL1, ACSM1, LIN7C, BRPF3, GPR179, LY6G6D, RTP3, SLC26A4, GSTA2, GBX1, PIMREG,
NANOS2, GOLGA6D, CTSS, ABCC12, TMCO2, RAB40A, ZBTB16, CIAO1, CPB1, SDF2, IL1A, CREB3L3, RNF112, RP1, PTGER1, TNR, ASGR2, CCDC117, REP15, GJB1, OLFM4, DEPP1, ADAM2, ZNF98, BROX,
RGPD3, FEV, SLC38A8, OLIG1, NACA2, BMP5, PLEKHG7, IL5RA, NICOL1, WDR64, TCAP, FLI1, PDCD1, NIBAN3, SOFU1, MS4A12, OLFML1, EHMT1, FABP1, FAM81B, SLU7, LTBR, C3orf80, CAGE1, CALHM1,
RTBDN, OR7D4, EPO, IL40, NEU4, PTGER3, APBB1IP, OMG, BHLHA9, SEPTIN14, FAM131C, OPRL1, AAAS, ARL14EPL, CDHR2, OR8D4, ZNF843, GREM2, LRRC38, CDK2AP2, CFAP36, MEOX1, GSDMA, LMF1, KLRG1,
TRMT1L, LCT, NT5DC4, NALCN, PCDHGB3, TMEM95, MS4A15, CX3CR1, SAA1, MPEG1, LOC114841035, PCDHA2, OR5P3, TMEM276-ZFTRAF1, CLEC1A, MRPS28, KCNF1, AP4M1, SPINK4, ZNF677, FOXA2, PLEKHD1, SLITRK3, WDFY4, ERMN,
SLC31A2, MMP24OS, CIART, RBBP8NL, HORMAD2, WAS, HNF4A, CCDC137, FAM209B, TRPV5, AMMECR1L, LOC122526780, IER5L, AGAP9, ANKRD23, KCNRG, UBE2QL1, TAS2R43, SMLR1, KCNV1, RIT1, PRH2, UGT2B7, VHL, SLITRK1,
IGLL1, ZNF99, ZNF831, SPDYE11, XG, CCDC183, SEMA4B, MAMDC4, PLA2G4E, CHRFAM7A, ARHGEF15

Silenced gene: SLC26A6
